Organism: Homo sapiens
Source: Harmonizome dataset LINCS L1000 CMAP CRISPR Knockout Consensus Signatures
Set type: gene perturbation
Association: gene-gene associations by differential expression of gene A following perturbation of gene B
Measurement: gene expression by L1000 assay

Increased expression (249):
SSBP2, KRT6A, KRT14, S100A7, AKR1B10, SPRR1B, AQP3, S100A9, GPRC5A, HSPB1, IFI27, SFN, SLPI, KRT6B, S100A2, KRT5, KRT16, CSTA, HTRA1, AUTS2, GJA1, CEACAM6, TRIM29, MALL, CA12,
SPRR1A, SERPINB5, PI3, TM4SF1, GPX2, PERP, SERPINB2, KLK10, CALML3, CYB5A, DEFB1, IL2RG, CTSD, S100P, CXCL14, S100A8, FGFBP1, ID3, F2RL1, H2AC6, KLF5, FABP5, KRT17, IGLL1, PITX3,
KRT13, SLC2A1, LCN2, JUP, SPRR2B, CLCA2, CYP4B1, CLTB, IFI44L, JCHAIN, ATF3, FSCN1, FCGBP, LAMP3, AOC1, RNASE1, CST7, AREG, ITGB4, DIPK1A, CD59, ADIRF, CDH1, SCEL, COXFA4L2,
IVL, THBD, NOTCH3, LY6D, TRIM16, SPINK5, KLK6, SDC1, PRG2, AHNAK2, IFIT3, LYPLA1, RHCG, LGALS3BP, TMEM45A, PDLIM1, BST2, LYPD3, IFI6, COMMD3, SPRR3, COL17A1, FIS1, PSMD10, KRT1,
XPO7, TXN, CLC, PLBD1, FLRT3, ALOX5AP, NEBL, BIRC3, AKR1C2, SELENOW, TIMM17B, PTGDS, HSPA2, TSPAN3, KLK7, LPAR1, S100A12, BCL3, PLS3, EPX, STOM, RND3, AKR1C1, H2BC5, SOX9,
AQP1, ARG1, RPS27L, IFIT1, LAD1, TPM4, CRCT1, KLK8, RCAN1, IGFBP4, COL6A3, ANXA1, PLVAP, CD9, TFPI2, COCH, TGM1, CLIC5, SYNPO, DSG3, SKP1, RGS1, IL18, PHLDA1, PECR,
ALDH3B1, HSD17B8, DEPP1, CHIC2, IFITM1, AKR1C3, KIFAP3, LBH, IVNS1ABP, BLVRB, AK4, FAM107A, CCL19, MZB1, JAG1, TSPAN7, LORICRIN, IFI44, ABCG2, PDZK1IP1, CXCL10, FXYD3, RELB, GJB3, SERPINE2,
CD69, VWF, TUBB2A, ID4, SERPINB3, RSAD2, COX7B, KLK11, ITPRID2, SERPINB1, TPSAB1, ADM, PLAAT4, PRSS3, GAS6, KRT23, TRAPPC6A, HSD11B2, STAB1, ERAP1, HSPA1A, MX1, FAM162A, FOXD1, ARPP19,
RHOD, GPM6B, CPA3, FGFR1, IL1RN, HOPX, HBD, THBS1, MORC4, S100A14, NMRK1, ALDH3A1, KAZN, REEP5, PTP4A1, SMAD6, HPGD, MIA, HILPDA, RHOC, TMEM140, PLGRKT, ICAM2, C1S, ZNF395,
IRF7, JPT1, SCNN1A, ATP5PD, MAL, PTPRCAP, ETHE1, DSC2, PDGFRB, CAV1, SLIRP, CDKN1A, ITGA6, HNRNPL, CHST15, DSG1, SOD3, RHOH, TFRC, OLFM4, KRCC1, OASL, CKS2, AVPI1

Decreased expression (249):
ADO, HS2ST1, GOLGA8A, TFF1, PCP4, TFF3, SPOCK1, ARG2, RTN2, PROM1, GNAS, DNAJC12, SLC38A1, POSTN, TMEM158, FHL1, ASPN, MYBPC1, NCAM1, IRS2, PHACTR2, SMARCA1, CEBPA, MYL2, GREB1,
CAPN6, CPVL, SDC2, PLAAT1, RAMP1, SNX10, GSTT1, CPE, LGR5, COL10A1, IL17RB, DDAH1, TNNT1, TTN, ACTA1, PDE4DIP, CCL2, EGR2, PCSK1, MBOAT7, ACSL1, HLA-DPA1, PTN, MSMB, TMSB15A,
PDLIM5, RNPS1, LYN, TLR4, PRKCB, QPCT, COQ8A, HOXC6, EEF1A2, XYLT1, RABEP2, BEX1, BCHE, COL11A1, USP13, EFHD2, ABAT, KLHL41, KCNJ16, KCND3, CKM, AKAP12, APOD, ZBTB18, KCNN2,
GOLM1, HNMT, CCL8, CCR2, PID1, CAMKK2, PYROXD1, EPB41L3, MYH2, KCTD14, JMJD1C, MFAP5, FADS3, SCG5, CPD, CD36, PTPRE, SLC24A3, CA3, AKAP7, SUCLG2, CSRP3, HS3ST1, FAM169A, CNR1,
SAMD4A, RBPJ, HLA-DRA, IL10RA, EFR3A, SERPINF1, PDE4A, DPT, MYL1, TENM1, SPON2, CHRDL1, CCND1, RNF41, SLC39A6, NDP, CCR1, PPP1CC, CHAC1, ZDHHC17, SEZ6L2, MMP2, ESR1, RNF130, CHST2,
TSPYL5, CACNA1D, VCAN, MSX1, SCAND1, DUSP2, ACTN2, APLP2, STON1, INSIG1, SS18L1, SIRPA, STIMATE, KANSL2, CES1, GUSB, OLFM1, GAD1, NOTCH2NLA, UBE2S, LGALS1, TNNC2, CD302, FRY, GABRP,
RUFY3, MB, CALCRL, FASN, NOX4, TM7SF2, SC5D, EFNB3, ASRGL1, SORD, PTGER4, TSPYL4, EHD3, PKIA, TRPM4, MAGEB2, SIDT2, ENPP1, NKX2-2, RBM38, MARS1, TCTA, CACNB2, CHGB, IRAK3,
CDH10, ESYT1, TNNI2, CBX6, MTCL2, NRGN, PTGIS, ADCY1, KCNK3, LOC283683, PAFAH1B1, FGF14, ADAM22, FGL2, CMTM6, TIMP1, ABHD2, PCNT, IFT81, ALDH1A2, ZNF83, MYBL1, NIT1, DIXDC1, HIP1,
MOAP1, ADAMTS3, SGCG, CA10, ACADVL, ELAPOR1, FBXL14, TTC39A, CD99, F13A1, SORBS2, OSR2, CACNA1A, PACSIN3, AKAP8, LEMD3, SMPX, ACTC1, GSAP, CADM1, BNIP3, ANKRD36, PTGER3, PPP1R2, AURKB,
FABP6, TBL1X, ZCCHC14, RDH11, AZGP1, SAMHD1, TOP2B, DEK, RADX, MS4A6A, ZNF12, NUP160, PEG3, PLIN4, NFATC1, FAM174B, PRKD3, HERPUD1, TNNC1, C1QTNF3, HSD11B1, PAGE4, HMG20B, INPP5A

Gene set: NTRK1
neurotrophic tyrosine kinase, receptor, type 1. This gene encodes a member of the neurotrophic tyrosine kinase receptor (NTKR) family. This kinase is a membrane-bound receptor that, upon neurotrophin binding, phosphorylates itself and members of the MAPK pathway. The presence of this kinase leads to cell differentiation and may play a role in specifying sensory neuron subtypes. Mutations in this gene have been associated with congenital insensitivity to pain, anhidrosis, self-mutilating behavior, mental retardation and cancer. Alternate transcriptional splice variants of this gene have been found, but only three have been characterized to date. [provided by RefSeq, Jul 2008] (NCBI Entrez Gene Database, 4914)
Link: https://ncbi.nlm.nih.gov/gene/4914
